# CPC012 A375 6H-BRD-A20697603-10.0

Organism: Homo sapiens
Source: Enrichr library LINCS L1000 Chem Pert
Set type: genes differentially expressed after treatment with a drug or compound
Resource: https://clue.io/

Up-regulated or higher (48):
AASS, ABR, ADCY1, ADH5, AMZ2, AP2S1, APOE, AURKB, BRD3OS, C5, C6orf62, CCL25, CEP104, CLCC1, DAP, DICER1, DTNA, DYNC1LI2, EHD2, EPS15, ERG, GRK4, HAVCR1, HNF4G, HNRNPR,
HOMER2, HSP90B1, IFNA2, IGHM, ITGA2, MNAT1, NPEPL1, NR0B1, NR0B2, NREP, P4HA2, PAGR1, PKLR, PLXNA1, POLG2, PPP1R26, PRDM16, PTK2B, REEP4, RFPL2, RPA1, UBE2C, ZNF586

Down-regulated or lower (73):
- NR1H2 (nuclear receptor subfamily 1 group H member 2)
- EVC (EvC ciliary complex subunit 1)
- HS3ST1 (heparan sulfate-glucosamine 3-sulfotransferase 1)
- SESN1 (sestrin 1)
- CPNE6 (copine 6)
- HLA-DMA (major histocompatibility complex, class II, DM alpha)
- BHLHE40 (basic helix-loop-helix family member e40)
- TRIB1 (tribbles pseudokinase 1)
- CALM1 (calmodulin 1)
- BBS7 (Bardet-Biedl syndrome 7)
- HBB (hemoglobin subunit beta)
- ATP2B1 (ATPase plasma membrane Ca2+ transporting 1)
- CACNB1 (calcium voltage-gated channel auxiliary subunit beta 1)
- CEP57 (centrosomal protein 57)
- IL1B (interleukin 1 beta)
- CNOT7 (CCR4-NOT transcription complex subunit 7)
- GRIK3 (glutamate ionotropic receptor kainate type subunit 3)
- ATP2C1 (ATPase secretory pathway Ca2+ transporting 1)
- FAHD2A (fumarylacetoacetate hydrolase domain containing 2A)
- RUVBL1 (RuvB like AAA ATPase 1)
- AGK (acylglycerol kinase)
- ARHGAP33 (Rho GTPase activating protein 33)
- APPBP2 (amyloid beta precursor protein binding protein 2)
- CCDC40 (coiled-coil domain 40 molecular ruler complex subunit)
- CARMIL1 (capping protein regulator and myosin 1 linker 1)
- JADE2 (jade family PHD finger 2)
- CTNND1 (catenin delta 1)
- ARSL (arylsulfatase L)
- MTERF3 (mitochondrial transcription termination factor 3)
- KYAT3 (kynurenine aminotransferase 3)
- TMEM230 (transmembrane protein 230)
- ZNF821 (zinc finger protein 821)
- CCL5 (C-C motif chemokine ligand 5)
- CHRNG (cholinergic receptor nicotinic gamma subunit)
- ECEL1 (endothelin converting enzyme like 1)
- ALX3 (ALX homeobox 3)
- IHH (Indian hedgehog signaling molecule)
- CDC45 (cell division cycle 45)
- BTN3A1 (butyrophilin subfamily 3 member A1)
- AHR (aryl hydrocarbon receptor)
- CADM4 (cell adhesion molecule 4)
- ARF1 (ARF GTPase 1)
- CARD10 (caspase recruitment domain family member 10)
- LINC01565 (long independently transcribed non-coding RNA 1565)
- CYLD (CYLD lysine 63 deubiquitinase)
- LSR (lipolysis stimulated lipoprotein receptor)
- OXCT1 (3-oxoacid CoA-transferase 1)
- AMDHD2 (amidohydrolase domain containing 2)
- CAPZB (capping actin protein of muscle Z-line subunit beta)
- BIN1 (bridging integrator 1)
- FAM50A (family with sequence similarity 50 member A)
- SLC75A1 (solute carrier family 75 member 1)
- DAXX (death domain associated protein)
- HDAC6 (histone deacetylase 6)
- ARFGEF1 (ARF guanine nucleotide exchange factor 1)
- TXNL4B (thioredoxin like 4B)
- ATP6V1C1 (ATPase H+ transporting V1 subunit C1)
- ERAP1 (endoplasmic reticulum aminopeptidase 1)
- FFAR2 (free fatty acid receptor 2)
- HLA-DRA (major histocompatibility complex, class II, DR alpha)
- APOBR (apolipoprotein B receptor)
- CHN2 (chimerin 2)
- ACSBG1 (acyl-CoA synthetase bubblegum family member 1)
- EBP (EBP cholestenol delta-isomerase)
- ASB1 (ankyrin repeat and SOCS box containing 1)
- FOXG1 (forkhead box G1)
- AKT1 (AKT serine/threonine kinase 1)
- CA14 (carbonic anhydrase 14)
- PSMB10 (proteasome 20S subunit beta 10)
- ZNF862 (zinc finger protein 862)
- CDKN2D (cyclin dependent kinase inhibitor 2D)
- ADM (adrenomedullin)
- POP4 (POP4 ribonuclease P/MRP subunit)
